Screen: Cell-essential genes in SNU-C1
Species: Homo sapiens
Database: BioGRID ORCS
Description: Genes with a Scaled Bayesian Factor (BF) greater than 0 were identified as fitness genes (hits) for this cell line in this CRISPR screen. The modified BAGEL analysis computed gene-level BFs by the sgRNAs by averaging them instead of summing them. A 5% FDR threshold was used.
Cells: SNU-C1 (Colonic Cancer Cell Line)
Setup: Timecourse, 14 Days
Phenotype: cell proliferation
Library: Human CRISPR Library v.1.1 (CRISPRn, knockout, Cas9)
Format: Pool, negative selection
Genes scored: 17995
Analysis: BAGEL
Hit criterion: Score.1 (Bayes Factor) > 0.0
Study: Behan FM (2019), PMID 30971826

Hits (1183):
RGPD6, RAN, PSMB6, PRPF38A, PPIA, POLR2B, POLR2A, PLK1, PLGLB2, PHF5A, PHB1, PCNA, SNU13, NAA38, MAD2L1, LSM3, LSM2, LRRC37A3, KIF11, HSPA8, H2BC7, GYPE, EIF1AX, DTL, DHFR,
COPS2, CDC7, BCL2L2-PABPN1, BANF1, USP17L5, UBL5, SNRPG, SNRPF, SNRPE, SNRPD3, SNRPA1, SKAP2, RPS4X, RPS29, RPS28, RPS20, RPS18, RPS15A, RPS15, RPS12, RPL5, RPL34, RPL18A, RPL15, RPA3,
SNRPD1, PHB2, EIF3F, SF3B6, ABCE1, RBM39, GINS2, RPL8, PPIAL4G, CCT4, YRDC, SF3B3, PSMA3, RBM14, KIF23, RPS23, ECD, CDC27, TSR2, RPL27A, HSPA9, DHDDS, PUF60, SPC25, H2BC9,
RPL3, RRM1, SCD, TUBG1, CCNK, KLF5, CDK1, ORC6, RHEB, PRELID3B, BIRC5, RPS8, SF3B5, SPC24, SMU1, EIF4A3, ATP6V0C, ERH, SRSF3, PRPF31, RPL11, SMC4, RPS19, PPWD1, TICRR,
PSMA6, POLD1, MAT2A, RPL13, GTPBP4, UBA52, EIF3D, WEE1, RPL31, IMP3, XAB2, POLR1F, PSMB5, EIF4A1, KCMF1, SDAD1, RPS7, EIF2B2, RAD51, GTF2B, SART3, YARS1, TXNL4A, XRCC6, ESPL1,
RPS11, DONSON, LRR1, SDE2, COPB1, RPLP1, THOC2, RPL19, SF3A3, RPS5, CPSF3, LCE1E, VPS28, UPF2, YJU2, COPS8, H2BC3, IGBP1, STX4, TOP2A, RPL12, SRP54, RPL23, TMSB4Y, DTYMK,
MFAP1, POLA2, SNRPB2, INTS9, NMNAT1, CKAP5, TONSL, GSPT1, PAFAH1B1, CTNNB1, WDR33, H2BC15, EFTUD2, PRMT1, GINS1, KIF18A, HNRNPK, TUBB4B, HEATR1, NARS1, NUTF2, FAU, ADSL, RPS3, CRNKL1,
SNAP23, MYC, EIF2B3, RPLP2, NCAPG, RPA1, RPL17, POLR2H, PRPF8, PSMA1, WDR74, ZNF69, SCAP, RRM2, RPSA, ALYREF, POLR2F, NUP88, EIF2S3, SKP1, RPL38, POLR3B, LSM4, SARS1, CTDP1,
USP39, NOP58, SNRPD2, MIS12, POLR3A, NUDT21, COPB2, GPN2, EIF3G, INTS11, H3C13, DYNC1I2, PPP1R12A, RPL13A, RPL36A, MCM2, CENPK, MED11, STRAP, GMPS, PSMA2, PSMB2, RBBP4, SF1, NAMPT,
RACK1, RPL7L1, MVD, PRIM1, CARS1, DDX56, DUT, AHCTF1, KARS1, MAK16, SRP19, ZRSR2, VCP, RPL37A, NUP93, PRPF19, ZWINT, SUZ12, EIF3B, HAUS3, GTF2E2, MAGOH, PSMD11, TINF2, AARS1,
CCNA2, POLR3F, EXOSC9, RPL26, SNRNP200, SEC61A1, SUPT16H, CLP1, ZBTB11, ATP6V1E1, POLR2C, RPS16, CDT1, EIF1, CDC20, CDC123, EEF2, HINFP, FDFT1, RRN3, RPAP1, CLTC, TOMM7, RAB10, CHMP2A,
EIF3A, EIF2B4, WDR43, ACTR10, RPL10A, RBMX, ACTR2, RPL32, SACM1L, CHEK1, RPL36, SBDS, NEDD8, POLR2G, PSMB3, ATP2A2, PSMB1, CPSF2, DDX39B, CCT6A, ATP6V0D1, EXOSC6, NPLOC4, CSE1L, RPS24,
TTC27, SAP30BP, MCM7, THOC5, H2AC14, KRTAP5-10, ANKLE2, EPRS1, AP2M1, RPS9, MED31, RUVBL2, MTBP, SNRNP25, LSM7, NPIPA5, RPL21, HMGCS1, NRBP1, TXNL4B, CDC16, MED28, ATP6V1B2, CENATAC, ARIH1,
NCBP2, ERCC3, CCNB1, FARSB, INTS2, MARS1, RUVBL1, DNLZ, DHX15, CDC45, YEATS4, CFLAR, CHAF1B, RPS27A, EIF4E, UBTF, PSMD12, CDK7, RACGAP1, CENPM, UFD1, THOC1, RBX1, GRPEL1, LONP1,
TUT1, EFL1, SNRNP27, IARS1, PLK4, AP2S1, PFDN6, FBXW11, CDK9, IPO13, RANGAP1, RPL30, TAF1B, POLR2D, RPL24, LTV1, LARS1, PRELID1, MED6, WDR82, DDX47, TSLIG1, NUF2, METTL16, MCL1,
PDPK1, RPS14, NEDD1, POLR2E, NAPA, DHX9, LSM5, GNL3, PPP1CB, ANAPC1, PRC1, THOC7, DDX52, RPF2, TOP3A, MASTL, CCNC, POLR2K, OCIAD1, EEF1A1, TADA2B, H2BC21, NCAPH2, MTREX, POLR2L,
TARS1, FAM86B1, PMPCB, U2AF2, LAS1L, NPAT, PSMA7, SNUPN, HSPE1, QARS1, POLD2, PRPF38B, ZCCHC9, GPN1, INTS4, CD44, SSU72, WDR75, TPX2, DIMT1, CDC5L, UTP4, SRSF2, GARS1, NOP16,
DDX18, DR1, NSF, H3C14, NRF1, SUCLA2, UBE2I, RPL18, RPL35A, INTS8, UTP11, RPS13, DDX54, NOTCH2NLA, EIF3I, PSMD3, PSMC6, ATP1A1, BUD31, DHX8, RPLP0, TBC1D3F, CDC23, PRAMEF5, RPS21,
CENPC, NOL6, OPA1, PLA2G10, FTH1, CTCF, UTP20, HAUS1, SON, WARS1, SLU7, PAK1IP1, SF3B4, ATP5F1A, RIOK1, CNOT3, NSL1, ETF1, PSMC4, ATP6V1H, TUBA1C, COPS5, CENPE, RFC4, CAPZB,
SMNDC1, ATP5F1B, DHX37, CCT2, FBXO11, ANAPC10, EIF2S1, NIP7, RSL1D1, WFDC9, RABGGTB, MBTPS2, KERA, AK6, UBA1, HNRNPL, TAS2R46, RPL28, ADSS2, WDR46, SRP68, NUP160, TRIM48, NOP14, RPL6,
XRN2, MCM3AP, RPS6, FBXO5, SNW1, TCP1, XPO1, INCENP, H2AC15, THAP5, GAK, RAD21, SS18L2, AURKB, CHMP6, SPOUT1, DYNLRB1, LIN9, SMC1A, PCYT1A, RRP12, RSL24D1, CWC22, IPO11, MED14,
PPP1R10, PSMA4, PSMB4, POLE2, IGF1R, URI1, ELOB, PRPF40A, H2BC4, SEC13, NPEPPS, COPA, RPAIN, RFC5, RPL7A, FDPS, YBX1, DAD1, MAP3K2, RARS1, GINS4, EIF5A, KPNB1, CCT6B, RPL7,
GTF2H4, POLR1B, UPF1, AKR1B15, PSMB7, RFK, GPKOW, RPL14, ZNF207, BKGD, PABPN1, RBBP5, CUL3, CCT3, CTPS1, FPGS, NOL8, RPS2, ACAT1, ZNG1C, HCFC1, RBM22, PSMD14, ARMC7, AFG3L2,
SPDL1, VARS1, 729574, NIFK, SF3A2, DDB1, PIK3CA, RPA2, ZPR1, TRAF7, NCBP1, ECT2, OSBPL2, FARSA, MED20, PNO1, CDC37, NCAPD2, RNF113A, MED12, ISCU, BUD23, C1orf87, SNAPC1, CDK6,
ANGPTL3, DBR1, MED30, EXOSC7, SSB, SLC7A1, PWP2, DARS1, NMT1, HGF, SYMPK, HK2, DDX49, PSMA5, MTHFD1, DHX16, SAMM50, SLC4A7, SLC1A2, U2AF1, TTC1, PSMD6, PPP1R15B, LUC7L3, BUB1B,
ZBTB35, GTF2IRD2B, DDX10, PCID2, INTS1, NOL9, LCE2B, SRSF7, RCL1, ZNHIT2, TFRC, GTF2A2, TYMS, EXOSC2, VN1R1, EMC7, GGPS1, INTS12, ELAC2, TSG101, BYSL, SF3B2, PTBP1, RAD1, ELL,
SF3A1, MAX, TRPM7, CCT7, SRBD1, NHP2, DDX20, TIMM13, AQR, CCND1, NOP56, PRAMEF6, CENPN, GUK1, SFPQ, ARPC4, PHAX, IFNGR1, G3BP2, KAT8, ATP6V1C1, PSMG3, PPP4C, IQGAP1, H2BC13,
RCC1, EIF3J, LEMD2, UBA5, NVL, NT5C1B-RDH14, CETN3, TRIB1, DHX36, ERLIN1, MMS22L, USP7, PRPF4, UTP6, NOL7, PSMC3, GBF1, PLCZ1, HNRNPM, SNAPC3, PMF1-BGLAP, IMP4, DBF4, CENPW, NXF2,
PHGR1, TRAPPC2, BAG4, DYNC1H1, LCE2A, ERCC6-PGBD3, ORC1, SMARCA5, H2BC8, TBL3, PMF1, UFC1, DNMT1, PNN, BCAS2, CXXC1, MIX23, SNAPC4, BRF2, CCT8, TUBGCP5, FBXL3, BRF1, BMS1, DEFB125,
POLR3K, VDAC1, GGTLC2, TRIAP1, UBB, CYCS, KRTAP5-6, CDK2, RNGTT, NUP133, EIF3M, PRAMEF11, ERCC2, FIP1L1, EIF4G2, HSDL2, NAA15, SNRPB, RPTOR, MTOR, MZT1, WDR18, WDR36, UTP15, SMC2,
NFYC, ZNF728, PICALM, CHKA, UXT, BUB3, MRTO4, ISY1, MCOLN3, DDX59, POLD3, CIAO2B, RIOK2, GNAQ, LSG1, POT1, REDIC1, SUPT6H, AP1G1, MCM5, EAPP, GEMIN8, PLRG1, TRNT1, NOPCHAP1,
NUCLEOLIN, TM9SF3, LCE1F, H2BC11, UTP25, EIF5B, FAM177B, STN1, PSMC2, EFR3A, PCBP1, POLR3C, NCAPH, PPAN, POGLUT2, CFHR3, TRMT112, PSMD2, CLNS1A, MRPL42, LSM12, WDR12, NAT10, MSMO1, ATP6V1F,
MT1E, ARL2, SMG6, INTS5, TAF1D, WDR70, CCDC66, NOB1, RPL27, TUBGCP4, DENR, SIN3A, POTEF, RNMT, SSX4, TTK, GNL3L, BRD4, ATP5F1D, FNTB, NDUFA5, ARHGAP11A, EIF3C, EIF3CL, CPSF6,
GNL2, ST13, ACIN1, SNX16, MBTPS1, POLR2I, CDX2, CRCP, INTS7, UBE2L3, TAF1C, LCE1A, PISD, BMPR1A, MED19, SMARCB1, CD46, NDC80, EIF1AD, ATP5ME, GPS1, FAIM, PSMC1, CINP, DKC1,
EIF5AL1, ZNHIT6, TOPBP1, H2AC16, NRDE2, EIF4G1, DEFB128, BRIX1, MCM6, HPR, ELOC, SUDS3, IFITM3, IL18, TRIM49D1, PTMA, HAUS4, RPL29, RRP15, TAF6L, CCT5, DDX6, ADH5, PPIL4, ATXN10,
LSM11, WDR77, MDN1, RASA4B, MCM3, SKP2, MPHOSPH10, ATRIP, FCF1, MRPL11, FBL, UBR4, DDX21, POP5, TARDBP, SNRNP35, MED21, EIF5, PTTG1, DHFR2, EXOSC4, MED22, KRTAP9-2, PFDN2, ARF4,
ZNF57, SNAPC2, TPT1, RPL39L, MED10, NCAPG2, LPAR6, KCTD9, ACTL6A, HAUS5, PSMD1, TRAPPC1, STK40, SSRP1, MTNAP1, GTF2H2, H2AC17, RASA4, CCDC59, FCGR1A, DNAJA3, ARCN1, TRAPPC3, RBM25, TSR1,
CCNH, HNRNPC, TFIP11, DEFB129, RNF20, NUP42, CHMP3, KNL1, NASP, PPIL2, SART1, PCMTD2, MAP3K7, PRKACA, ALG1L1P, RPS25, SOD1, ZNF669, PTPN11, PPP6R3, PNPT1, NUP85, RBBP8, METTL18, PPP1R8,
ARHGAP11B, MLST8, NLE1, LDHA, RPP40, GMPPB, CSNK2A1, POLA1, CDC73, INTS3, VIRMA, NUP98, MED27, SASS6, ABCF1, MTFMT, E4F1, RPP14, KRTAP4-11, GFPT1, UBE2N, ELP5, PCDHA12, MRPL43, WBP11,
TAF1, RBMX2, RPL35, POLR1C, FAM25A, TMA16, HNF4A, TNPO3, BCCIP, ZNF143, RPL23A, LYSET, SRSF1, NOC2L, ROMO1, SGF29, WNK1, BCL2L1, NXF1, DNM1L, ALG2, GPR34, QRSL1, TANGO6, PCBP2,
MRPL16, ANAPC5, ATP6V1G1, ERI2, WFDC11, NUS1, DMAP1, DEXI, H3C15, SRPRA, TIMELESS, BLTP1, ZC3H18, EIF6, ARMCX6, ZC3H12C, COX7C, ALDOA, KANSL2, WDR93, LCE2C, DNM2, ANAPC4, RBBP6, RNPS1,
CHCHD4, ARPC2, TOMM22, NIT2, H2AJ, PSG2, GNB1L, FCGR1BP, IQCB1, ELP3, CHD1, RPL4, CMC2, RABGGTA, CDCA8, SELENOK, ETS2, PDCL2, LIN52, SRSF6, HAUS6, VPS52, PPARG, TP53RK, HUWE1,
VMP1, MED9, GINS3, ZCWPW2, WAC, H3-4, ANAPC11, ZNF429, NAA20, UTP18, RPP38, RRP1, HARS1, HIRA, SRP9, NUFIP1, GART, HYPK, SPANXA2, HNRNPA1L2, CCP110, TRAPPC8, BLTP3B, YJU2B, FGFR1OP2,
COX7B, COPZ1, GPX4, EIF3H, KANSL3, GEMIN4, CIMAP3, RWDD2B, ESS2, H2BC6, ARSK, AGTPBP1, BRD7, SNRNP48, MROH6, POTEJ, SPCS3, SCFD1, ELMOD2, CHAF1A, MNAT1, CARS2, ZBTB17, TUBGCP3, PSMG4,
TEX10, AAMP, TUBA1B, PMPCA, ARHGEF35, MED7, KLHL41, DDOST, GOLGA6B, C9orf85, SRFBP1, SMIM19, GPN3, EWSR1, SAE1, AKIRIN2, PDCD11, RPRD1A, BTAF1, TOP1, EPC2, SNX1, INTS6, CDK11A, PLA2G4D,
FAM50A, KIN, TAS2R43, SAP18, ARID2, GEMIN5, MED17, GCNT3, PELP1, MYBBP1A, ZNF830, SYF2, ITM2B, SNX25, VCF2, FMC1-LUC7L2, PCBD1, ATF2, YTHDC1, RRP9, TTI2, BSPH1, VPS36, RICTOR, LSM6,
TIMM44, CTAG1A, UBE3A, ARNT, EIF2S2, MTAP, IFNA2, PPP1R11, CDC6, ZNF721, MRPS21, CCZ1B, PIK3R4, NCAPD3, XRCC2, GTF2IRD2, NUP155, DHPS, OGA, TOX4, KMT5B, PALS2, FCRL4, POLR3H, SOCS5,
RAD17, NUP214, CSNK2B, TCERG1, TCEAL7, ARL4A, IKBKG, SPDYE1
